Organism: Homo sapiens
Source: Enrichr library LINCS L1000 Chem Pert
Set type: genes differentially expressed after treatment with a drug or compound
Resource: https://clue.io/

Up-regulated or higher (183):
ABCA1 ABCG1 ABHD4 ACKR3 ACTG2 ADIRF AKR1C3 ANXA4 ANXA9 APOD AQP1 ARMCX2 ASPN ASS1 ATF3 ATP1A2 ATP1B1 AUH BST2 BTBD3 BTG1 BTG2 C1R C1RL C3
CAMLG CAPN1 CBLB CCN3 CDKN1A CDKN1B CDKN1C CELF2 CFD CKB CNN1 COL14A1 COXFA4L2 CPQ CRABP2 CRYAB CYP4B1 DCN DDR1 DECR1 DES DNAJB2 EFNA1 ERBB2 F11R
F13A1 FCGBP FEZ1 FOSB FOXO4 GAS1 GOLGA8A GOLGA8B GOLGA8H GPC4 GPM6B GPNMB GPRC5B GSDMB GSN GULP1 H1-2 H2AC6 H2BC5 HCFC1R1 HLA-E HMG20B IDH1 IFI6 IGFBP5
IRF9 ISG15 JUN JUP KLHL24 KRT15 LIMK2 LMBRD1 LTBP3 MAF MAGED2 MATN2 MEF2C METRN MINDY1 MTSS1 MUC1 MVP MXI1 MXRA5 MYLK NCK2 NDRG1 NDRG2 NEAT1
NEU1 NFIL3 NFKBIA NMRK1 NOL3 NRCAM NUPR1 OBSL1 OGN OLFM4 OPTN ORAI3 OSBPL9 OSR2 PBX1 PBXIP1 PDCD4 PDGFD PGAP3 PHYH PIK3C2B PIK3IP1 PIK3R1 PIR PLAGL1
PLEKHB1 PLPP1 PNRC1 POLD4 PPIC PRAF2 PTN PYCARD QPRT RABAC1 RARRES1 RARRES2 RBP1 RETREG1 RGCC RSRP1 SAT1 SCNN1A SCRG1 SELENBP1 SELENOP SERPINB9 SERPINF1 SGK1 SH3BGRL
SIDT2 SLC6A8 SOX2 SOX4 SPAG4 SPATA20 SPON2 SSPN ST6GAL1 ST6GALNAC2 STON1 SULF1 SULT1A1 SULT1A2 TCF25 TENT5A TGFBR3 TM7SF2 TMEM135 TMT1A TNFSF10 TOX TPP1 TRIM2 TSPAN31
TTC39A TXNIP VAMP1 VAV3 VDAC1 VPS13B VWA5A YPEL5

Down-regulated or lower (166):
RAD51, ITGB5, SFRP1, ETV1, HES1, PDLIM5, HSPA1A, PHLDA2, MYBL2, GART, IGFBP3, DCBLD2, MKI67, SPTAN1, CEP55, LMNB1, CHIC2, BIRC5, MCM5, SRM, CKS1B, PLK1, TIPIN, PLAUR, ENC1,
EXO1, CCNB1, MCM6, HMGB2, AURKB, MYBL1, TOP2A, KIF23, ANP32E, POLR1G, NRGN, TCL1A, H2AZ1, TPX2, CCNF, PAICS, SUV39H1, KIF4A, RFC2, CKS2, STX1A, GINS1, DDX21, MCM10, SHCBP1,
SPRY4, DTL, CTPS1, KIF14, ACTN1, UCK2, UBE2S, SPC25, SH2B3, UPP1, CDCA3, MTHFD2, HSP90AA1, CCNA2, SLC20A1, CD24, DUSP4, KRT18, ATAD2, ASPM, ARPP19, EIF2S1, NEIL3, GPRC5A, CENPA,
KIF11, DUSP6, SMC4, ODC1, CXCL1, NCAPG, FCN1, CDCA4, IL13RA2, TRIP13, DKK1, CENPF, UBE2C, CDK1, NCAPG2, LIF, CDC25A, HSPA8, EPHA2, NAA15, PLEK2, TSR1, COL4A2, RGS4, POLR2I,
MLLT11, HSPH1, NT5E, AMD1, MCM2, CDC6, PHLDA1, NEK2, CHST2, TSPAN5, ALDH1A3, CDC45, AURKA, IER3, RRS1, FASN, MAP2K3, YKT6, MCM7, DUSP5, RFC3, TMPO, CBFB, NET1, RRM2,
MGLL, NOP16, PBK, SLC43A3, LMNB2, POLE2, GTSE1, TLR4, FOSL1, ZWINT, KIF18B, MELK, HMGA2, HMGA1, SEH1L, DNAJA1, TPM4, FEN1, GINS2, MCM4, TM4SF1, SPRY2, ECT2, APOBEC3A, PPAT,
ETV4, PMAIP1, EIF4E, CEMIP2, MAD2L1, HJURP, EIF4EBP1, ETV5, CENPU, MSH2, ASF1B, BOP1, SRSF7, DLGAP5, MCM3, TMEM158

Gene list: LJP006 A375 24H-PD-0325901-0.37
